palbociclib_NCI-H596
Homo sapiens, Harmonizome dataset Tahoe Therapeutics Tahoe 100M Perturbation Atlas

palbociclib perturbation in NCI-H596 cell line (Tahoe Therapeutics)

Set type: drug perturbation
Association: gene-drug perturbation associations by differential expression of gene following drug perturbation
Measurement: gene expression by RNA-seq

Increased expression (34):
- SERPINE1 (serpin family E member 1)
- GBE1 (1,4-alpha-glucan branching enzyme 1)
- NKD1 (NKD inhibitor of Wnt signaling pathway 1)
- SAMD4A (sterile alpha motif domain containing 4A)
- HSP90B1 (heat shock protein 90 beta family member 1)
- LPP (LIM domain containing preferred translocation partner in lipoma)
- PDE4D (phosphodiesterase 4D)
- IGF2BP2 (insulin like growth factor 2 mRNA binding protein 2)
- FNDC3B (fibronectin type III domain containing 3B)
- RAP1B (RAP1B, member of RAS oncogene family)
- INHBA (inhibin subunit beta A)
- CD55 (CD55 molecule (Cromer blood group))
- FAM13A (family with sequence similarity 13 member A)
- COL6A3 (collagen type VI alpha 3 chain)
- SLC12A2 (solute carrier family 12 member 2)
- DSCAM (DS cell adhesion molecule)
- SLTM (SAFB like transcription modulator)
- ROBO2 (roundabout guidance receptor 2)
- AKAP12 (A-kinase anchoring protein 12)
- AHNAK (AHNAK nucleoprotein)
- TPT1 (tumor protein, translationally-controlled 1)
- MAP4K4 (mitogen-activated protein kinase kinase kinase kinase 4)
- MYO1E (myosin IE)
- MMAB (metabolism of cobalamin associated B)
- NDRG1 (N-myc downstream regulated 1)
- CD44 (CD44 molecule (IN blood group))
- EGFR (epidermal growth factor receptor)
- RPS6 (ribosomal protein S6)
- EXT1 (exostosin glycosyltransferase 1)
- YWHAZ (tyrosine 3-monooxygenase/tryptophan 5-monooxygenase activation protein zeta)
- FTL (ferritin light chain)
- SMAD3 (SMAD family member 3)
- RPS8 (ribosomal protein S8)
- TRIO (trio Rho guanine nucleotide exchange factor)

Decreased expression (30):
PTMA, UBC, GAPDH, ACTN4, RTN4, NUP58, VIM, HSP90AA1, RPS3, ANXA2, FN1, SLC2A3, STC1, MT2A, RPL23, HSP90AB1, DST, LDHA, ASPH, ZBTB20, HMGA2, ERO1A, IMMP2L, ZFAND3, PGK1,
EIF1, NAMPT, ACTG1, RPL35A, PABPC1
